# Fluticasone

Organism: Homo sapiens
Source: Enrichr library LINCS L1000 Chem Pert Consensus Sigs
Set type: genes differentially expressed after treatment with a drug or compound
Resource: https://maayanlab.cloud/sigcom-lincs/#/Download

Up-regulated or higher (247):
ABLIM1, ACD, ADA, ADAM15, AKAP1, AKAP12, ALDOA, AMD1, AQP3, ARHGDIB, ARHGEF5, ARL6IP1, ASS1, ATAD2, ATP5MC3, BAD, BOP1, C3, CA2, CADM1, CAV1, CCDC86, CD163, CD320, CDC42,
CEBPD, CENPN, CFD, CHI3L2, CHMP4A, CHORDC1, COBL, COL4A6, CPE, CPM, CREBZF, CRIP1, CRYAB, CSRP1, CTDSPL, CTNNB1, CXCL5, CYC1, DBN1, DCTPP1, DDX21, DGAT1, DLD, DMD, DNAJA3,
DNAJB1, DTX4, EFNA1, EIF2S1, EIF3H, EIF4G1, EIF5A, EPB41L4B, EPCAM, EPPK1, ESD, EXOSC4, FABP7, FASTKD5, FBXO11, FEN1, FERMT2, FKBP5, FMO2, FOLR1, FOXC1, FPR1, FTO, GAB2, GADD45B,
GANAB, GCH1, GINS1, GLUL, GNB1, GPM6B, GPX3, GRPEL1, GRWD1, GUCY1A1, HACD1, HGH1, HILPDA, HLF, HNRNPH1, HPGD, HSPA8, HSPH1, IFITM2, IFRD2, IL18, INSR, IQGAP2, IRS2, ITPKB,
ITPR3, JADE2, KCNK1, KLF9, KLHL21, KRT7, LARP1, LGALS3, LMO3, LOX, LPCAT1, LPL, LRRC47, LRRFIP1, LTBP3, LTF, LY6E, MAFB, MALL, MAOA, MAVS, MBD2, MCM10, ME2, MERTK,
MET, MGRN1, MLX, MPO, MRPL15, MRPL16, MRPL20, MRTO4, MSLN, MT1E, MT1F, MT1M, MT1X, MTPAP, MTUS1, MUC1, MXRA7, MYBL2, MYO5C, NACC2, NAMPT, NCLN, NDRG1, NDUFAB1, NDUFB2,
NEBL, NFIB, NFKBIA, NKX2-1, NOP56, NPY1R, NRN1, NXN, OPHN1, PCSK6, PDE3B, PDZD2, PER1, PFKFB3, PFKP, PIK3R1, PLEKHB1, PLIN2, PLLP, PLP1, PNN, POLR3E, PON2, PON3, PPBP,
PPL, PRKCD, PRPF19, PRR7, PSMA7, PTP4A3, PUF60, PYGB, RBP4, RBPMS, RETREG1, RGCC, RGS2, RIOX2, RORA, RSL1D1, S100A12, S100A8, S100P, SCRG1, SDC4, SDF4, SERPING1, SFTPA2, SFTPB,
SH3TC1, SLC19A1, SLC1A1, SLC38A2, SLC39A14, SLC39A4, SLCO4A1, SLPI, SMARCD2, SNX7, SORL1, SOX10, SRPX2, SRSF6, ST18, SYBU, SYNCRIP, SYNM, TBC1D16, TGFB1, THEM6, TIMM10, TMBIM1, TMEM100, TMEM223,
TMEM259, TMT1A, TMX2, TNNC1, TOX, TREM1, TRIM14, TSC22D3, TSPYL5, TYRP1, UGT2B28, VAMP8, VDAC1, VPS51, VSIG4, WDR74, WTAP, WWC1, ZBTB16, ZC3H3, ZFP36L2, ZNF512B

Down-regulated or lower (238):
BRD2, TADA3, PDGFC, SERPINE2, NR4A1, IGFBP3, FOSL1, MID1, CD44, SH3BP4, ERG28, ZCCHC8, HMG20B, INPP5F, MX1, IFI44L, RDH11, SLAMF7, NR2F1, ROBO1, CSF2RB, IDO1, TM4SF1, IFIH1, YPEL5,
SEMA4C, ALDH2, SCD, SLC16A6, PHLDA1, ZMAT3, POU2AF1, DOCK10, CLU, FBXL7, CLCN3, CYP1B1, NFE2L3, IL2RG, BPGM, PLAU, ASXL2, LBH, SLC7A8, BLVRB, PLXNC1, ARMCX1, SMAD3, MYL6B, ZFP36L1,
INSIG1, PDZRN3, CAPG, DNASE1L3, ALAD, CXCL11, PTBP2, SATB2, TFF3, SCGB2A2, VEGFC, CSRP2, ATP2B1, LIF, TGM2, XCL1, STAG2, NAV3, GATM, NT5E, TESC, BACH1, FBXO21, HMGCS1, CREB1,
GSDMB, HMGCS2, GALNT12, BEX4, PLK2, PRSS23, CCNG2, PBX3, HSPA13, JUN, IFT27, BTG1, HEPH, OLFM4, UPF3B, CEP350, FZD7, CENPU, TGIF1, RASGRP3, RNF43, CHAC1, GZMA, PLPP3, HLA-DOB,
NDE1, DKK3, FGF13, ATP5IF1, IFI27, UPF3A, DNAJB2, FOXO4, FAM117A, KRAS, CPA3, MOSPD1, DUSP10, EIF5, JCHAIN, TPSB2, FDPS, JMJD1C, NT5DC2, IGFBP5, NEU1, ASAP2, RAP1GAP, NR4A2, MSMO1,
RECK, SPRR2B, VOPP1, CDK14, CEACAM5, FAP, CXCL1, UCHL1, MEIS1, TSPAN5, CEMIP, PAPSS1, CLIC2, PHLDA2, INHBA, NUSAP1, DES, GDF15, LY96, SUCO, TRIB2, IFI44, GATA6, LDB2, TGFA,
SQLE, KIF14, COL6A3, GNE, GALC, LXN, SH3YL1, SOX9, NTS, WDTC1, DACH1, PEG3, DUSP5, HSPA2, IER3, GALNT7, COL14A1, ZEB2, TCF4, ARL4C, HNMT, MAF, HES1, MMP12, SH3BGRL,
TFF1, ARMCX2, RND3, BLNK, HLA-DQA1, TMEM158, SLC2A10, DNMBP, PBX1, ZBTB43, SFRP4, CANT1, SQSTM1, FXYD3, CST4, TSPAN8, LEF1, CST1, SPG11, THBS2, CXCL12, FMOD, GPX2, LAMP2, GEM,
CDK17, ZFAND6, CRABP2, MYO10, FZD2, PPOX, TLR4, CHST2, PDZK1IP1, MARCKSL1, TPSAB1, LRRC17, SLC7A11, S100A7, TNC, PDGFRB, BASP1, PDGFD, EPHA2, ATP10D, QPCT, EGR1, PDGFRA, KRT23, TOX3,
ASNS, JARID2, SOX11, CXCL8, IER5, BDKRB1, CCL2, GULP1, PLAT, AIM2, HERC1, CSNK2B, ADAM28
